Organism: Mus musculus (genes given as human orthologs)
Source: Harmonizome dataset RummaGEO Gene Perturbation Signatures
Set type: gene perturbation
Association: gene-gene perturbation associations by differential expression of genes across RNA-seq samples from NCBI GEO
Measurement: gene expression by RNA-seq

Increased expression (136):
ABHD6, ACSS3, ACVR2B, ADCY6, ADD3, ADGRG2, ADIPOR2, ADRA1D, ANKH, ANO8, ANP32A, APOA4, AQP11, ARHGAP24, ARHGEF16, BMP1, CCDC157, CD276, CEBPA, CHRNA4, CLSTN3, CNP, COL15A1, CRYBG2, CSRP3,
CYP19A1, CYP39A1, CYP7A1, CYP8B1, DCLK3, DGAT2, DHX58, DMD, DNAAF9, DPY19L1, E2F8, EDNRB, EGLN3, ENPP4, EVC, EXTL1, FADS3, FAM149A, FAM89A, FOXN3, FST, FYCO1, FZD4, GAL3ST1, GDF10,
GGA2, GPR135, HCN4, HEBP2, HIP1R, HIPK3, HUNK, IRF5, KCP, LEPR, LGI3, LGR5, LIMA1, LIPE, LRAT, LRIT1, LRIT2, LRP2, MARCHF8, MFSD12, MPDZ, MPP4, MPPED2, MR1, MREG,
MYH7B, MYORG, NR1H4, NR1I3, NRN1, NRP2, NXPE2, OAF, OLFM2, OR52R1, OSBPL5, P2RY1, PAOX, PAQR7, PAX8, PCP4L1, PDE7B, PDK1, PDK2, PIK3R1, PKLR, PPP1R14A, PPP2R5A, PRKACA, PROCA1,
PTK2B, RAB34, RAB3D, RARG, RSPH4A, RTN4, RTN4RL2, S100A10, SH2D4A, SLC12A7, SLC16A11, SLC16A13, SLC17A8, SLC1A2, SLC25A42, SLC2A5, SLC35E2B, SLC35F2, SMOC1, SNTB1, SORBS3, TIPE3, TLCD1, TMEM229A, TMEM254,
TMEM71, TPPP, TRIM7, TRPC7, TSC22D1, TSHZ2, TTC7A, UGT3A1, VNN1, XIAP, ZBTB45

Decreased expression (211):
AASS, ABCA2, ABCB11, ABCG5, ABCG8, ACMSD, ADAMTS7, ADGRF1, ADH4, ADRM1, AGXT, AHCTF1, AJUBA, AK4, ALAS2, ALDH1B1, ALPL, AMDHD1, AMN, AOX1, APCS, APOA1, APOC1, ARFGEF2, ARHGAP18,
ARHGEF37, ASAP3, ASGR2, ASNS, ASS1, ATP8B1, B4GALNT1, B4GALT5, BAIAP2, BOLL, C11orf24, C8G, CAPN10, CBR1, CCND1, CDC42EP1, CDCP1, CHD1L, CHIC1, CLIC3, CLN5, CLTB, CLU, CNN3, CPT2,
CRIP2, CRLS1, CRYL1, CTH, CXADR, CYP27A1, DDT, DEGS1, DNAJA3, DNTT, DPH5, DPY19L3, DPYD, DUS1L, DUSP3, EIF2B4, ELOVL2, ENHO, EPB41, EPHA2, EPHB2, EPPK1, ERO1B, ETNK1, ETNK2,
ETNPPL, EVA1A, EXT1, FABP2, FAM47E, FGFR2, FMO2, FMO5, FNDC3B, FOXA2, FOXN2, FYB2, G6PC2, GADD45B, GCH1, GCLM, GLDC, GLYCTK, GNMT, GRAMD1C, GRN, GSTK1, GSTO1, HABP2, HACD2,
HAL, HES1, HNRNPA0, HPX, HSD17B6, IFRD2, IMP3, INSC, INSIG2, KCNK5, KYAT3, LACC1, LAMTOR1, LCAT, LHX6, LITAF, LNX2, LRATD2, MAFG, MCMBP, MFSD2A, MIMS1, MME, MPP1, MRAP,
MYO1C, NET1, NOSTRIN, NR0B2, NR1I2, NT5DC3, NUDT19, NUP210, PAXX, PEMT, PGRMC2, PIK3AP1, PITPNM2, PKP4, PLA2G6, PLPP5, POR, PROS1, PROSER2, PSEN2, PSMA1, PTGDS, QSOX1, RAB32, RAPGEF4,
RASL11B, RBM17, REN, RHOD, RNASE4, RPL10A, RPS26, SACK1F, SCARB1, SCO2, SDSL, SEC24D, SERPINC1, SETD4, SH3BP2, SH3YL1, SHLD2, SHPK, SHROOM1, SIK1, SLC17A4, SLC1A4, SLC20A1, SLC22A5, SLC35G1,
SLC41A2, SLC51B, SLC67A1, SLC6A13, SLC6A6, SPRY4, SQOR, SQSTM1, SRD5A1, SRRM4, ST3GAL1, STEAP3, SULF2, SUOX, TBCK, THOC5, TLCD4, TM4SF4, TM6SF2, TMEFF2, TMEM141, TMEM184C, TMEM185A, TMEM63A, TMEM98,
TP53, TRH, TRRAP, TTPA, TTYH1, TXNDC5, TYSND1, WDR3, WFDC12, XK, ZNF385A

Set: GSE149075_3_v_9_foxa2_mouse
rna seq wt gw4064 liver age 8 12 weeks vs rna seq foxa2 ko gw4064 veh liver age 8 12 weeks (RummaGEO, )
Study: GSE149075
Link: https://rummageo.com/term-search?q=GSE149075
